Organism: Homo sapiens
Source: Harmonizome dataset LINCS L1000 CMAP Chemical Perturbation Consensus Signatures
Set type: small molecule perturbation
Association: gene-small molecule associations by differential expression of gene following small molecule perturbation
Measurement: gene expression by L1000 assay

Increased expression (223):
FOXO4, MARK3, TPP1, TNXB, TERF2IP, AMMECR1, FYN, LGALS8, ITGA9, CDK12, RANBP10, VPS39, RHD, REN, NCALD, RHCE, LILRB5, CDK11A, CETP, OS9, CYLD, RPS6KA2, LRRC8B, TXK, ITGAL,
TBC1D2B, TENT4A, DDX24, LARP4, ITIH5, GUSB, ZNF451, CD3E, DLK1, NARF, CD6, UBQLN2, ST7, ITSN2, KLC1, SUMO1, TNS1, MAP3K4, MYL4, BSDC1, ICMT, BPGM, PPP2R1B, HSPB8, FAXDC2,
USP20, C6, CCDC93, NEK1, SOX2, MKRN1, CLK3, AP1G1, CLEC4M, NXF1, SACM1L, WWP2, GOLGA8H, LAMP1, ARAF, ITPKB, SEC24C, MAN2A2, COLEC11, VPS4A, TRIM38, LTN1, WDR26, QPRT, PDGFRA,
NGFR, TMBIM6, FAM8A1, CALCOCO1, PPP2R5A, PCCA, BRD2, GSDMB, ZSCAN9, IL6R, STK17A, RMC1, MAOB, ZFAND6, LONP2, CTR9, LEPROTL1, TBC1D15, WDR44, ARHGAP25, ZER1, ATP6AP2, RBPJ, CLN8, WDR7,
PCYOX1, SMPD1, RYBP, BTN3A1, SELENBP1, FBLN5, PLEKHM1, CX3CL1, AREL1, EPB42, RBM10, SRSF11, RBM15, CLEC1B, LAMA2, ALDOC, ZNF222, GLG1, ZC3H11A, SLC25A44, VPS4B, ZNF672, ANGPTL2, HECTD3, HOXD1,
WRNIP1, USP9X, ST3GAL1, MMP10, ACAP1, BAG6, MAN1C1, PPP1R13B, BCHE, GYPA, ACTR1A, ERLIN1, TFIP11, IGF2R, DDR2, ILRUN, RRAGC, CELF2, FBXO28, ELMO2, LY9, TWF1, EFNA1, MAP4K1, ZNF394,
ATG4A, PRP4K, CDC25B, ELAC2, TIPARP, DIRAS3, PGM3, FGF4, ANKRD11, TRAF6, PINLYP, CLCN3, CCDC71, KIFBP, ESYT1, TRIM26, ABCA8, SLC36A1, MYO9A, ADD3, HDAC4, IL1RAP, C2, CASP3, UBA1,
ACO2, UST, SEMA6D, LIMS3, C7, TRIB1, OVGP1, ZNF223, BAG5, KBTBD2, ADAM23, EP300, LYRM1, ZNF510, KIFAP3, BNIP3L, MED13, CLCN5, DAB2, TAPBP, CCDC28A, TMED5, KCTD2, KDM7A, SATB1,
ZNF862, ATP6V1B1, SAFB, FBXO21, ATG13, SEC24A, IK, TRIM58, ADD2, CEMIP2, TRIM21, PTHLH, EXOC3, PHKA2, SENP5, ULK1, SCN9A, THRA, HERC1, MYO6, MORC3, WDTC1, RNF24

Decreased expression (190):
PPP3CA, LYPD3, PDS5B, FAM216A, LINC00472, PALLD, SLC41A3, TIMM8B, CIAO1, MRPL19, DIO2, NHEJ1, AIMP2, GABRA1, PLAU, LY6D, FOXC1, PRELID3A, SV2B, ATP5MC3, TGFBI, NDUFS1, RPS27A, CYB561D2, PRMT1,
H3C1, FABP5, SPPL2B, MST1R, NUAK1, RFX1, VRK2, ADGRA3, ATIC, AKR1B1, COPS8, LILRA3, TLK1, MRPL57, SEPHS1, SATB2, TP53, GJB3, PUS7, BCS1L, PRRG2, SFMBT1, TNFRSF12A, CLMN, SPATS2L,
CLEC4A, KRT7, ESD, MRPL24, MTHFS, DNAAF5, CYC1, GRM1, PDSS1, CHMP6, MRPL23, GADD45GIP1, AGPAT3, TREM1, RRP9, BCAR3, PAM16, SIPA1L3, PSMA7, STK24, EEF2KMT, ID3, PUS1, PSMD14, POSTN,
PPP1R13L, INTS3, METTL5, ZNF33B, DHRS12, ELOVL2, PRMT5, RAD51C, QRSL1, STOML2, CYREN, DCK, GALE, FEV, RFC3, TTC22, EXOSC2, RIOX2, NDUFB6, CCT4, IFNB1, NRL, PRR7, ANXA2P2, FLNB,
LY86, LAIR2, ABCA11P, ERCC8, RANBP1, MRPS18A, KPNB1, KYNU, SOX15, SRSF7, NMT2, ZNRD2, NUTF2, PRDX3, GFER, NFKBIE, GLRX3, WDR43, TMEM268, ETS2, EIF2S2, PMEPA1, PTK6, RPS3A, XYLB,
UGGT2, PILRA, IL2RA, PCDH8, PMS2P5, ANAPC1, DUS4L, FDX1, NTM, SLC39A4, NAGPA, MAPK4, PPP1R3A, NDUFA7, SLC12A5, CDK2AP1, EHMT1, MEX3D, MLLT10, MRPS34, NSMF, FAM86C1P, DCTPP1, CHRNB1, MRPS18C,
GRSF1, S100A2, DARS1, GRIN1, MFF, ADSS2, DGUOK, ZKSCAN7, RAD52, MRPL33, TIMM10, TCL1A, EDF1, CNOT7, OXLD1, HSF2BP, C11orf58, RMI1, RAI14, S100P, HHIPL2, ZBTB25, LILRB1, ZNF37BP, MRTO4,
ASMTL-AS1, NQO1, KCNJ6, LAMTOR2, H1-0, EREG, RHOB, ADSL, HS1BP3, OPLAH, ATP5PD, GEMIN6, GRPEL1, ABHD11, HSPE1

Gene list: BRD-K30019337
